Genes Down-Regulated In HD Grade 4 Markers In Human Caudate Nucleus (HG-U133A) GSE3790
Mus musculus, Enrichr library HDSigDB Mouse 2021

Study: GSE3790
Set type: gene signatures collected for Huntington's disease research
Resource: https://www.hdinhd.org/

Genes (233):
Aak1, Abr, Acly, Acrv1, Actl6b, Actn1, Actn2, Adam23, Adgrl1, Adgrl2, Arf3, Arhgap33, Arhgap35, Arhgdia, Arhgef11, Arhgef4, Arpp19, Atp13a2, Atp1a1, Atp2b3, Atp6v0c, Atrnl1, Baiap2, Batf3, Brsk2,
Btbd2, Btbd8, C2cd2l, Cacna1b, Cacna1h, Cacna1i, Cacnb3, Calm2, Calm3, Caly, Camk1g, Camkv, Camta2, Cap2, Casd1, Cbx6, Ccdc92, Ccno, Cdh4, Cdk16, Cdk5, Clip3, Cntnap1, Creld1, Cx3cl1,
Dbn1, Dbp, Dctn1, Deaf1, Dennd4b, Dgka, Dhx30, Dlg4, Dlgap4, Dll3, Dlx6, Dmtn, Dock3, Dpysl4, Drd1, Drd2, Dtx3, Dusp5, Dusp8, Efnb3, Efr3b, Ehmt2, Ephb6, Etv1, Evl,
Fam110b, Fam117a, Fam149a, Fam89b, Far2, Fbxo41, Fgf14, Fkbp1a, Foxp1, Fscn1, Fxyd7, Gabra4, Gabrb3, Gas7, Gbf1, Glce, Glrx3, Gls2, Gna11, Gnal, Gng7, Gpr137, Gpr6, Gria1, Grin1,
Grin2a, Hcn2, Hic2, Hspa12a, Hyou1, Icam5, Il17ra, Ilrun, Inha, Inpp4a, Itpr1, Jpt1, Katnb1, Kcnab2, Kcnk2, Kcnq2, Kif3c, Kif5a, Klc2, Large1, Larp1, Lgals8, Lmo7, Lpcat4, Lpin1,
Ly6e, Lzts1, Map1a, Map1s, Map2k2, Map3k12, Mapk9, Mapre3, Mars1, Matk, Mbtps1, Me3, Mecp2, Mgat3, Mgat4b, Mme, Myh9, Ncan, Ndrg4, Necab2, Nomo1, Nova2, Npas2, Nprl3, Npy5r,
Nrxn3, Nsg1, Pak6, Pask, Pcnt, Pcsk2, Pde1b, Pdk2, Pip5k1c, Pknox2, Ppp1r16b, Ppp2r1a, Prkar1b, Prkcd, Prkch, Prmt8, Prrc2b, Psd, Psd3, Ptk2b, Rap1gap2, Rap2a, Rap2b, Rarb, Rasgrp2,
Rbfox2, Rbms1, Reps2, Rgs14, Rhobtb2, Ripor1, Rnf123, Rnf19b, Rnf208, Rnf44, Rpe, Rundc3a, Rusc1, Sbf1, Scarb1, Scn3b, Sel1l, Senp3, Sgsm2, Slc7a8, Slc8a2, Slc9d1, Smarca4, Sorbs2, Spock2,
Srm, Stk26, Strn4, Stxbp1, Susd4, Syn1, Syt2, Syt5, Tbc1d30, Tmcc1, Tmem120b, Tmem131l, Tmem59l, Tmem74b, Tmem94, Tmod2, Tnk2, Tomm34, Trank1, Trio, Tubb2a, Tubb2b, Tubb4b, Tubgcp4, Uchl1,
Ulk1, Uqcc1, Usp11, Utrn, Wasf1, Ywhaz, Zbtb7a, Zfhx3
